Organism: Homo sapiens
Source: Enrichr library LINCS L1000 Chem Pert
Set type: genes differentially expressed after treatment with a drug or compound
Resource: https://clue.io/

Up-regulated or higher (81):
ACOT11, ADAM11, AKAP9, ALDH3A2, ANAPC13, APOE, ARHGEF18, ARID4A, ARIH1, BATF, BEX4, BHMT, BMP10, BTD, C11orf71, C5, CA14, CALM1, CARMIL1, CASP1, CCDC59, CCL25, CDK10, CLDN15, CMPK1,
CPNE3, CYLD, CYP51A1, DICER1, DMWD, DSG2, DYRK1B, EPB41L1, EPOR, ERG, FOXC2, GFAP, HNF4G, HNRNPA3, HOXA10, HSP90B1, HSPH1, HTR5A, IDH3B, IGFBP1, IGFBP2, IGHM, IL17RC, IL27RA, ITPR1,
JPT2, JUN, KLHL21, LAMA1, MELK, MLEC, MPC2, MTMR7, NCR3, NEUROG3, NOX4, NREP, NRXN2, OR10H2, PDIA6, PHGDH, PIGF, PLXND1, PRCP, PRPF4, PTK2B, PTMA, RHOV, RNF167, RRN3,
SLC14A2, SLC5A6, TFDP1, UBQLN2, UTP14A, ZNF586

Down-regulated or lower (34):
DHRS9, KRT5, ATP7A, PPAT, ADSL, DSP, ABHD5, ENDOU, PRR16, GATA3, ARHGAP35, ARID5B, ELK4, ANO10, DBR1, DNAJC16, ATXN7L1, ARAP2, LPAR2, CAPG, FUBP1, CRYAB, AKAP7, CHD3, TANK,
ELAVL1, C2CD2, COPB2, CASKIN2, DENND5B, ZNF821, BCR, GABRR2, CHCHD7

Set: CPC006 HCC15 6H-auranofin-10.0
